Table Mining of CRISPR Studies
Organism: Homo sapiens
Source: Enrichr
Each entry lists hits from tables of published CRISPR screens.

## Aff levels target expression genes, PMC4380798 (Table1)
Genes: IMMP2L, FAM13C, ADAMTS1, MYC, ZNF711, TMEM100

## Amh validation sequence qpcr analysis, PMC4176596 (Table1)
Genes: FCGRT, TSPAN8, RPP30, GPA33, AMH, ZP3, GAPDH

## Analyzing state pluripotent markers primer, PMC6643346 (Table2)
Genes: ESRRB, DNMT3L, TCL1A, DPPA3, PECAM1, UTF1, CRIPTO

## Androgen regulated genes, PMC3907334 (Table4)
Genes: IGF2R, MAGED1, CCND1, MYC, ST3GAL5, CHMP2B

## Apom partial nc ko group, PMC6525829 (Table2)
Genes: VDR, IL6, TRAF1, MIR4521, RANP1, ICAM1, PDZK1P1

## Assay taqman information, PMC6428250 (Table2)
Genes: GRIA2, SERPINA3, FZD1, GRM5, UBC, PPARGC1A, GFAP, SOD2

## Ataxia occasionally feature secondary present, PMC5324265 (Table3)
Genes: POLR3A, SLC6A19, OPA1, GOSR2, L2HGDH, SLC17A5

## Atc columns tails ratios peptide, PMC5595437 (Table1)
Genes: SUB1, CD44, PLP1, CD59, MIC6, CD99, CD9

## Blast hybrid yeast obtained clones, PMC6888364 (Table1)
Genes: COPS5, PPP2CB, ZNF350, DNAJB6, CRBN, GPR137B, UBE2N, FBLN5

## Brefeldin mageck ranking positive selection, PMC6299087 (Table3)
Genes: OGFRL1, ARF4, EDN3, ANKRD35, CCDC33, ACAP1

## Causality validate wide model zebrafish, PMC5992778 (Table1)
Genes: KCNIP1, HSPB7, BAG3, FLNC, SGO1, VCL

## Cdnadoi amplify http elife doi, PMC5536945 (Table1)
Genes: LYN, SYK, PRRT2, BTK, BLNK, PTK2

## Central nervous elements regulatory alterations, PMC6685065 (Table3)
Genes: VIPR2, SHH, ADGRG1, LMNB1, PAX6, SNCA

## Cernas pseudogenes parental function genes, PMC4585173 (Table1)
Genes: HMGA1P7, BRAFP1, INTS6P1, TUSC2P1, HMGA1P6, CYP4Z2P, PTENP1

## Chimera transmission embryonic germline stem, PMC4938658 (Table1)
Genes: DOCK7, COL1A1, CAV3, MIR199B, IL17RD, LGR4

## Chosen sgrnas biological validation, PMC6647307 (Table1)
Genes: P4HA1, TGFB1I1, RCAN3, HNF1B, UBA52, ZNF786, FAHD2B

## Circrna hncs biomarkers potential, PMC6427840 (Table3)
Genes: CUL3, PVT1, ZNF714, TRDMT1, BICD2, HYCC1, HIPK3

## Present regions sites coding target, PMC5486091 (Table1)
Genes: PATL1, TCERG1, SPON1, USP54, MFAP1, BRCA2, GATA3, AFF2

## Cln fibroblasts deficient pathway autophagy, PMC6336884 (Table1)
Genes: TGFB1, CDKN1B, HGS, BCL2, CASP3, PTEN, SNCA, CTSS

## Cold shock disease regulated proteins, PMC6158828 (Table2)
Genes: YBX3, MRP2, PTPN1, CDK6, VEGFA, TNF, SMAD7

## Cold shock domain nomenclature proteins, PMC6158828 (Table1)
Genes: LIN28A, LIN28B, CSDC2, YBX1, CSDE1, YBX3, YBX2, CARHSP1

## Colony target analysis, PMC6743298 (Table1)
Genes: DNAJC3, CD163, MEGF11, KCNK12, APBA2, ACVR2A, SLC17A5

## Combinations various predicted target primer, PMC5675435 (Table2)
Genes: RALGAPA2, SH3KBP1, KCNQ4, PIGN, CDH26, ECE2, SVEP1

## Computation prediction mirnas target genes, PMC5133633 (Table2)
Genes: NCR2, TRD, ACOT7, RRF, SLC11A1, AZIN2

## Contribution skeletal rat mice model, PMC6639410 (Table1)
Genes: DNAAF4, BGLAP, ESF1, SOX9, MAPK7, IFITM5, ATP6V1H

## Damage tolerance defects implicated dna, PMC6698745 (Table1)
Genes: WRN, ATAD5, SPRTN, REV3L, DNA2, HUWE1, ATR, POLH

## Data actin view jpg click, PMC5794254 (Table1)
Genes: ACTB, ACTA2, ACTA1, ACTG1, ACTC1, ACTG2

## Defined throughput ad positive screening, PMC6096908 (Table1)
Genes: MADD, CD2AP, FERMT2, CELF1, BIN1, PTK2B, CASS4, EPHA1

## Dels dbsnp sapiens homo pathogenic, PMC3303744 (Table11)
Genes: GJB1, SLC6A8, SLC16A2, NSDHL, KCNQ2, FLNA, OTC, CACNA1F

## Detecting mutagenesis lines different studies, PMC4632775 (Table2)
Genes: EMX1, PLN, HBB, DMD, PPP1R12C, SERPINA1

## Discrepancies knockdown mutant phenotypes examples, PMC5509088 (Table2)
Genes: MELK, EGFL7, PPARA, TET1, AQP4, SPRN, CEP131

## Dna qpcr analysis sequences primers, PMC4271551 (Table2)
Genes: SIRTUIN2, SIRTUIN1, SIRTUIN7, SIRTUIN4, SIRTUIN3, GAPDH, SIRTUIN6, SIRTUIN5

## Doi zr unbiased ip interactions, PMC5548489 (Table6)
Genes: SACK1H, ACTN4, AHNAK, TFG, FAS, TRG

## Eib shock proteins, PMC2764856 (Table6)
Genes: DNAJB6, HSPD1, CLPB, HSCB, GRPEL1, HSPE1

## Element direct crebh camp mediating, PMC5983805 (Table1)
Genes: CPT1A, PPARA, NPC1L1, BDH1, APOA1, FGF21, APOB

## Epilepsy ipsc based models summary, PMC7013950 (Table1)
Genes: PRRT2, KCNT1, TSC1, CACNA1C, PAFAH1B1, SCN1A, TUBA1A, PCDH19

## Evidence regulators epigenetic functional, PMC5061559 (Table1)
Genes: NINL, PIKFYVE, TDP1, RAP1, ISWI, HP1, BDP1

## Exhaustive hereditary risk high variants, PMC6279436 (Table10)
Genes: FLCN, STK11, APC, VHL, PTEN, MUTYH

## Exponential phase ranking abundant transcripts, PMC3207917 (Table3)
Genes: PPIA, ADK, RHOV, MRPL36, RPSA, HSPE1

## Findings swine melanoma studies models, PMC5645500 (Table3)
Genes: MC1R, CDKN2A, TERT, CDK4, MITF, BRAF

